Organism: Homo sapiens
Source: Enrichr library RNAseq Automatic GEO Signatures Human
Set type: genes differentially expressed between conditions of a GEO RNA-seq study

Up-regulated or higher (250):
ADAM19, ADAMTS15, ADCY7, ADGRF4, AFAP1L2, AHNAK2, AKAP12, AMIGO2, ANGPTL4, ANKLE2, ANTXR2, ANXA8L1, ARHGAP32, ARHGEF18, ARHGEF37, ARHGEF40, ARL4C, ARSI, ATOSB, ATP2B4, B3GNT2, B4GALT4, BHLHE40, BMPR2, BTG1,
CA12, CACNB3, CALR, CCBE1, CCDC80, CCDC9B, CCN2, CD24, CD59, CD68, CDK14, CERCAM, CFB, CGB8, CH507-42P11.8, CHST11, CHST15, CLDN4, CLSPN, COL17A1, COL1A1, COL4A1, COL4A2, COL7A1, CRELD2,
CTSC, CTSV, CXCL1, CYP4F11, DCBLD1, DCN, DIXDC1, DNAJB2, DNAJB4, DNAJB5, DSC2, DUSP4, EFNB2, ELK3, ELL2, ENC1, ENDOD1, EPHB2, ETS1, F3, FAM111B, FAM114A1, FAM47E-STBD1, FAP, FBN1,
FERMT1, FGFR1, FLNC, FLRT2, FN1, FRMD6, FSTL3, GJC1, GPAM, GPR157, GPR161, GPRC5A, GPRIN1, GRB10, HEG1, HGSNAT, HSP90B1, HSPA1A, HSPA5, HSPB1, HYOU1, IER3, IGF1R, IGFBP3, IL11,
INAVA, ITGA5, ITGA6, ITGB6, IVL, IVNS1ABP, JAG1, JUN, JUNB, KANK4, KCNJ15, KCTD11, KDELR3, KIAA1549L, KIF13A, KIF13B, KIF3C, KLF6, KLF7, KRT14, KRT17, KRT6A, KRT6B, LAMA3, LAMB3,
LAMC2, LBH, LCN2, LIPG, LMCD1, LOX, LRRC8C, LTBP1, LTBP2, LYPD3, MAGED1, MAGED2, MALL, MAP1B, MARCKS, MATN2, MBOAT2, MELTF, MGLL, MLPH, MLXIP, MOB3B, MRC2, MTSS1, MUC16,
MYH15, MYH16, MYL9, MYO10, MYO9B, MYOM3, NAV1, NCS1, NDRG1, NDST1, NECTIN4, NET1, NMNAT2, NOX5, NRBP2, NRCAM, NREP, NT5E, NUCB2, P2RY2, P4HA2, PARP12, PCDH1, PDGFC, PDIA4,
PDLIM7, PDPN, PDXK, PEA15, PGBD5, PGM2L1, PHLDB1, PLAU, PLAUR, PLD5, PLEK2, PLOD2, PMEPA1, PNMA1, PPARD, PRICKLE2, PRR5L, PSD4, PTGS2, PXDC1, RAI14, RFLNB, RGS2, RHOB, RIMS3,
ROS1, RP11-456N14.6, RTN4RL1, SACK1A, SANBR, SEMA7A, SERPINB5, SERPINE1, SERPINE2, SETBP1, SH3KBP1, SH3PXD2B, SKIL, SLC29A1, SLC46A3, SLC6A11, SMTN, SMURF1, SNAI2, SOX4, SPINK6, SPOCK1, ST3GAL1, TAGLN, TAGLN2,
TARS3, TGFBI, TGFBR1, TGM2, TLL1, TNC, TPM4, TPST1, TSC22D2, TTPAL, TUBA1A, TUBA4A, TUBB2A, TUBB3, TUBB4B, UBASH3B, UHRF1, VCAN, VEGFA, VIM, VMP1, WNT9A, ZBED2, ZFP36L1, ZNF185

Down-regulated or lower (250):
ACBD6, STOM, ABCA12, ABCC2, MRPS35, AUH, RSL24D1, GSR, UNC5B, GCLC, TATDN1, MDM2, SLC6A9, ADAM8, CCDC25, SCNN1G, SYF2, TRIB3, TACC2, SESN1, LCE1B, TBC1D8, SET, GM2A, SLC7A1,
EIF4B, CAMK2B, C1QBP, PIM3, ISCU, PDK4, SLC25A5, NMU, REPIN1, SLC43A3, ASNS, SLC1A3, ZMIZ2, CMBL, YARS1, SUPV3L1, SGPP2, PRKAG2, RPS6KA2, GARS1, FBXO25, KCNK5, ADAP1, MFAP5, PDLIM2,
MTHFD2, CEBPD, NPM1, IARS1, NNMT, ANK3, PCBP2, CLNS1A, SRD5A3, YBX3, PHGDH, AIF1L, ATF4, NALCN, DLD, ECM2, NCOA7, CARS1, DDIT4, TARS1, DLG5, TKT, GPD1L, CLCA2, RRM2B,
NTPCR, PDCD4, EIF2S2, PLRG1, HR, LAMB1, TRAP1, ACAT1, EIF2S3, TIMM44, PCCB, ALDH1L2, PPL, UBE2S, NINJ1, THOC3, ADM2, CDC25B, APOBEC3C, POLR1D, TP53, CDK7, MAFB, PLK1, KLHDC4,
EPGN, CLDN1, AJUBA, SUSD2, RAET1E, MARS1, ADORA2B, MYO1B, SOX7, CPVL, TMT1A, WARS2, TM7SF3, BZW2, PIR, TUBE1, LRPPRC, XPOT, AHCY, SDHD, RPUSD4, NOB1, CPNE2, HMGB2, GLUD1,
CCNG1, LIF, EIF2A, NEDD4L, ARHGEF16, SVEP1, PMAIP1, ASS1, ALDH7A1, SLCO4A1, RARRES1, LYPLAL1, CAVIN2, GPT2, REEP4, CLDN7, ACSF2, CD70, SLC1A5, PFKM, SLC16A5, TGM1, EHF, MYC, LY6E,
NUPR1, AREG, SRGAP3, FGFBP1, GLUL, GRAMD2A, POLR1B, ADSL, THEM6, EGR1, GDF15, TXNIP, PRXL2A, CHAC1, SARS1, EPRS1, TSC22D3, HNRNPA1, ANKRD2, KRT15, FAM107B, KCNB2, GRHL3, INPP5D, MOCOS,
ARV1, ZNF277, METAP2, PRPF39, IFIT2, HADH, EIF4A1, AVPI1, LTA4H, ATP5F1B, CAPN8, IL1A, TCEA2, PSAT1, SHMT2, NOA1, COQ8A, KIF21B, SERPINB1, ZBTB16, HBEGF, GRPEL2, PSPH, COBL, CYFIP2,
TJAP1, CYP1B1, MRPL32, CREG1, DLK2, SAPCD2, FGFR3, EPCAM, LRATD2, IFITM3, PPP1CC, MCCC1, C19orf48P, ZCCHC7, POLR1E, ANP32B, THG1L, KRT13, EPHA2, CDCA7L, TAF1D, SECTM1, PPARGC1B, HRK, NOTCH1,
PLAC8, WDR43, TRMT11, RBMX, MCCC2, AARS1, SAA2, TOM1L1, CCNA1, CAMLG, ERRFI1, PIDD1, MAL2, RNF41, CCNB1IP1, STC2, SLC7A11, RSL1D1, GASK1B, RAPGEF3, SNX5, TOMM20, ODC1, PHACTR3, MT1E

Set: Spatial Clustering Lead Concerted GSE122093 1
Study: GSE122093
